# RORA KO MOUSE GSE23736 CREEDSID GENE 1154 DOWN

Organism: Mus musculus (genes given as human orthologs)
Source: ChEA3 benchmark signatures
Content: genes that go down after a single transcription factor is knocked out, knocked down or overexpressed (GEO study)

Genes (382):
RNF125, ETFB, HSP90B1, CYP2E1, EIF1, FBP1, UPB1, COASY, UQCRFS1, RIDA, TALDO1, DBI, MST1, DHRS7, CST3, COX5B, CHCHD2, CD81, HMGCS2, SERPINA6, RPS29, ALDH1A1, SYVN1, RPS27A, ECHDC2,
SEM1, UROC1, LONP2, COX6A1, UQCR10, RPL3, PXMP2, HINT2, NDUFA1, LPIN2, ACAA2, FTCD, UBC, UROD, PGAM1, INSIG2, HACD3, FAH, GOT2, UQCRC2, NDUFA5, AK3, GSTZ1, ABHD14B, RPS23,
CPT1A, AFM, ABCD3, HSD17B13, SUCNR1, GHR, ST3GAL5, MGST1, MBL2, HSPA5, NR1I2, HEBP1, DECR2, HSPD1, SAA2, ACAT2, CMBL, GLO1, SULT1A1, RPL9, ASPG, SEC61G, NDUFB9, ABCC3, RPL12,
EPHX2, TDO2, NDUFS4, PRODH2, COX6C, SCP2, RPS27, ECI2, CRELD2, GPC1, GPX4, B2M, SIRT3, PRXL2A, SLC37A4, AURKAIP1, ATP5MF, SDR42E1, TOR1A, HMGN2, PECR, TM4SF4, HINT1, PPP1CB, PHB2,
NAXE, SQOR, TMBIM6, BHMT, ALDH3A2, HERPUD1, PEBP1, IGF1, HGFAC, ALDOB, PEX11A, BHMT2, ASGR2, HADH, CRYZ, RETSAT, NDUFA7, UQCRC1, NUDT9, HSD17B2, MRPL12, SMLR1, SLCO2B1, C8G, PMPCB,
MTARC1, GRB7, HMGCL, GBE1, TSPAN31, NDUFB3, FADS2, ANGPTL4, ABCG2, ADH5, PLPP3, HSPA8, NIPSNAP1, MGLL, CPT2, BOLA3, GLRX5, SNAP47, APOC3, MTARC2, NDUFC2, SEC14L2, GRHPR, NDRG2, MKNK2,
DPYS, APOB, ARSA, MLYCD, S100A10, KHK, SERF2, EGFR, COX5A, PRODH, FDX1, SLC38A3, OXNAD1, UQCRQ, CTSZ, SC5D, SLC47A1, ETFA, PLG, PERP, GCGR, UOX, PARK7, NAT8, MARCHF8,
CCS, POR, SERP1, CISD1, RPLP1, ECH1, NDUFA9, SLC25A5, HIBCH, FABP2, BCL6, ACSM3, PSMB4, SERPINC1, ATP5F1C, PZP, ECHDC3, COX7B, THRSP, ASGR1, SOD2, ABCG5, LMTK1, PAFAH2, NUDT7,
JUNB, RPS12, TMED9, ACOT13, PGRMC1, PHYH, TTPA, SIL1, UBB, F11, P4HB, REEP6, ACADM, EIF3H, MMD, TMT1B, PSMB10, ELOVL5, BBOX1, HSD17B10, RGN, GAMT, NME2, POMP, CEBPB,
H3-3B, MSRB1, ACSL5, GPT2, SEC61B, PPARA, DBP, ALDH6A1, UPP2, HSD17B11, RPL36A, DGAT2, RGS16, MAN2A1, ALDH2, ACSM1, MRPL51, F2, BPHL, ATP5PD, CREB3L3, SUCLG1, SLC25A10, RPS7, BDH1,
PLIN2, PIGT, PROC, POLR2L, COMT, RPLP2, TMPRSS6, KRT8, MDH2, HAL, IFI27, PTGR3, VNN1, NR1H4, ATP5F1A, APOF, MTSS1, INMT, RPL17, COX4I1, AKR1A1, RSRP1, C1QBP, DYNLL2, DNAJC19,
COXFA4, EVA1A, SDHB, SELENBP1, SLC27A2, ISCU, GCDH, HSPE1, GABARAPL1, VDAC3, HYI, ATP5PF, DDT, PDCD6, ADH1A, NDUFB8, LMF1, ROMO1, NDUFA13, FAABTP, NDUFS5, AGMAT, SEC14L4, AACS, ADK,
HSD17B4, ATP5F1B, SLC25A47, HSD11B1, PYGL, AADAC, RPL23, APOC4, LECT2, URAHP, PAOX, APOC2, ECHS1, PEX16, AVPI1, SARDH, AGPAT3, CYB5A, AZGP1, MAOB, GSTA3, PIPOX, ACOX1, EDF1, BRI3,
APOA5, ESD, RARRES2, BNIP3, ITGB5, NDUFS3, ACAT1, NDUFA2, GPT, TTC39C, RPS27L, SLC27A5, CYP7B1, HAGH, GYS2, DMGDH, BCKDHB, AQP8, MCM10, ACSL1, UGT2A3, NDUFS6, QPRT, ARG1, HADHB,
ATP5F1E, ALDH1L1, CLSTN3, KNG1, IMMP2L, MTHFS, ADIPOR2, SPP2, PCBD1, COX8A, TXNDC17, C8A, ATP5MK, CAT, RPL38, PGK1, PHYHD1, PSMA5, NEAT1, PDIA3, ECI1, MORF4L2, GCKR, ATP5MC3, MANF,
NDUFS1, KRT18, PGM2, SLC16A2, MPC1, EHHADH, SEPHS2
